Organism: Homo sapiens
Source: Harmonizome dataset NIBR DRUG-seq U2OS MoA Box Gene Expression Profiles
Set type: drug perturbation
Association: gene-drug perturbation associations by differential expression of gene following drug perturbation
Measurement: gene expression by RNA-seq

Increased expression (17):
UQCR10 RPL35 RPLP2 HSPB1 RPS2 RPL18A C19orf33 LGALS1 RPL37 PPDPF TUBB4B BLVRB SDF2L1 NDUFS8 COX6A1 NF2 CDC20

Decreased expression (1):
- ACTN1 (actinin alpha 1)

Gene list: AE-32-UP21_0.1uM
Dose=0.1uM, Cinaciguat, Soluble Guanylyl Cyclase (sGC) Activators;Soluble guanylate cyclase activator targeting GUCY1A2, GUCY1A1, GUCY1B1 (Novartis, 9808022)
Link: https://pubchem.ncbi.nlm.nih.gov/compound/9808022
